Set: Thymol_HS-578T
Species: Homo sapiens
Database: Harmonizome dataset Tahoe Therapeutics Tahoe 100M Perturbation Atlas
Description: Thymol perturbation in HS-578T cell line (Tahoe Therapeutics)
Set type: drug perturbation
Association: gene-drug perturbation associations by differential expression of gene following drug perturbation
Measurement: gene expression by RNA-seq

Increased expression (100):
IGFBP3, NDRG1, MT2A, PLOD2, TRIO, VEGFA, PABPC1, SPOCK1, CD44, COL6A3, FNDC3B, ARRDC3, GAPDH, ITGA2, ATP13A3, CADM1, NAV2, P4HA1, HSP90AB1, RUNX1, ZNF292, MYO10, CXCL8, JARID2, EGFR,
LDHA, ITGB1, LIMS1, DLG1, MARCKS, YWHAZ, PDE10A, HIVEP2, TRAM1, ANXA5, SPAG9, RPS6, RICTOR, NR3C1, P4HB, PDIA6, POSTN, GRB10, BNIP3L, ESYT2, VCAN, KMT2E, CDH13, RND3, UBA6,
NFE2L1, TMEM165, PTK2, ERO1A, MED13L, ANXA2, SERPINE1, ELL2, SDC2, FN1, HILPDA, FAM13A, CXCL3, RYBP, ERRFI1, ALCAM, BHLHE40, SETD5, AGPAT5, WWTR1, YBX1, RLF, B2M, IGF2BP2, SNX9,
RBMS3, FXR1, EDIL3, MRTFA, TNFAIP3, MAP4K4, TLN1, DSTN, ERC2, HAS2, MGAT5, SH3PXD2B, SHB, HIPK2, QKI, FTH1, FOSL1, USP3, DPYSL2, FYN, RNF24, PKM, ZFAND3, LOX, SOD2

Decreased expression (100):
COL1A1, TMSB10, HSPA5, TPT1, TMEM158, RPL35A, TIMP3, PTMA, VCL, IER3, RRBP1, AHNAK, HLA-B, PAPPA, F3, EXT1, CLIC4, PDE4D, TPM4, DPYD, TRPS1, SERPINE2, COL7A1, PRELID2, RPS24,
CAVIN1, PALLD, FBN1, COL5A1, PARP14, PSD3, PDIA5, COL3A1, TMSB4X, EGR1, CALD1, RPS25, ASPH, PDLIM5, PTPRF, EBF1, CD63, GOLGB1, RPL34, COL6A2, ENO2, SLC38A2, CANX, CTNND1, TM4SF1,
HMGA2, RPS13, COL1A2, TMEM263, OSMR, ACTG1, SPDYA, UQCRB, MYDGF, PTGS2, WNT2B, FAM20C, GLRX, GLIS3, PLEC, NREP, EEF1D, SEC61G, MYO1E, LMNA, HM13, BBS9, PPIB, EIF4G3, ATG7,
INTS6, RALY, PGK1, CCDC47, ANKHD1, HLA-C, ATF4, COL5A2, RPS8, LAMB3, CSGALNACT1, RPL9, FHL2, MYL12A, SUPT3H, VIM, TNS3, IFI6, ABL2, KDM4B, RPL23, GANAB, GNAS, PLOD1, AP3B1
